Organism: Homo sapiens
Source: KnockTF
Method: differential expression after knockdown or knockout of a transcription factor or cofactor; direction is not given

Most changed genes, in the source's order (500):
FAM50B TRIM64 OR13G1 MUC12 GAGE7 HEMK1 OR56B1 LRGUK CLEC3A DDTL GRIA1 ABCA6 NHLH1 STAB1 COL6A4P2 MRGPRX1 BTLA MKRN9P TIE1 OR10V1 DGKK OR6Q1 ERAS TCF21 MYO1H
SYT16 MAL SLC28A2 BCAN OVCH2 MBD3L1 STAP1 ZNF847P LGALS13 GRXCR2 A4GNT COL4A5 MBOAT4 C4orf51 LECT2 HS3ST2 OR2M3 NACAD SP5 NHEG1 OR5B2 OR2L2 SGCZ C3orf49 CTXN2
CCT8L2 ACOT6 IL6 MAGEB18 DEFB126 CPB1 KRTAP21-2 PGBD1 IRGC RFTN2 CDH17 DEFB136 P2RY4 RNF133 TMOD2 KLKP1 RASL12 FCGR2B SYNPR BMP15 ADAMDEC1 GPA33 ELOVL2 KRT1 LRRC32
SLC15A5 OR7A5 RASIP1 CR1L KRT20 FGF7 OR6C2 ISM2 LCE2A CACNG7 CAMK1G NLRP8 APLNR TYR SLC38A11 LILRB3 ASCL3 ULBP1 EPHB1 YIPF7 POM121L4P PSKH2 SEMA6D CASR LOC100126784
SNORA79 SLC45A1 RPH3A SEC14L3 SPMIP2 ERC2 ADGRF5 CST11 SEMA5B OR4B1 SNORD115-32 PPP2R2B GKN1 ZNF135 PCDHB1 LGI2 KRTAP25-1 PLPP4 KRT37 MRAS PLA2G2A MYO18B DIRAS2 DRD3 CD200R1
MNDA RAMP3 NTNG1 ANTXR1 SATL1 RAD21L1 PNCK DSG3 SCGB1C1 ABCC13 TMEM232 RAB30 AHRR TCEAL3 IL1B LLGL1 CLGN C20orf202 GLDC SCARNA8 ZNF781 RNASE2 TCF4 CLCNKA SCGN
PPP2R2C DZIP1L MUC17 FOXF2 BCL6B RGS18 LGR5 RAB3IL1 CSPG4 HTR2A C12orf56 HYDIN ANO4 ATP1B4 OR4M1 GIMAP1 CRISP1 HIGD2B OR4C12 BPESC1 SLC6A12 SPANXB1 FERMT2 DEFB107A CLRN2
MUC5B KRTAP9-8 NKD1 CHAC1 ISX ECT2L TAL2 CD1A LOC644669 SCARNA14 HEMGN NEUROG2 SPDYA SULT1E1 IQUB NPTX1 GPR85 DTX3 PHYHIPL B3GNT6 CDKN1C LOC340357 KLK12 ASCL2 C11orf96
BMP10 BTBD18 CNN3 KRT24 KRT16 GLIPR1 NRADDP SCARNA20 KCNJ9 C1QL4 SLC30A8 ASB9 TTTY3 CHAD WT1 GPT SESN3 DCDC2B CADM2 TTTY22 DDIT4L PAGE2B HRK ATP2A3 CNDP1
CRIPTO ABCB11 ASB9P1 IL23R CXCL13 SNORD114-8 SLC24A5 TBX1 DLEC1 VPREB1 MYO7B FAM184B ODAD3 GABRB2 DZIP1 CALCRL HS3ST4 ZFP82 SCARNA13 CDX4 OR2T5 CES1P2 DKK3 TSHR GKN2
C3P1 SH2D4B ZPLD1 XDH GLT1D1 IGSF22 RUNDC3B ADAMTS14 SMPX TMPRSS5 PLA2G5 GLDN TEX11 TTTY19 GJB5 SLC4A8 OR5B17 FMNL1 SYT4 NEU2 DPPA3 COL1A2 ST8SIA2 KCNK16 TPSAB1
IL11 KLHL30 SNORA67 PCDHA4 GNMT ADIPOQ PLCXD3 MMP10 TTLL10 FCGBP STATH VIP SLCO2A1 OR10X1 SPON2 POU3F3 FGF22 PRRX2 CXCL2 SCML4 GALNT17 PCDH9 PRSS1 LOC339529 LOC100507334
CTH CCR9 GUCY1A2 SAMD3 OR2A20P XKR6 SEMA3F CCL26 CACNA1F IRX6 IRAG2 TTBK1 CASQ2 DAZ2 CIDEB CXCR4 C10orf67 HLX HERC2P9 EDA2R LOC100303749 MAGEB16 RAB41 GLYCAM1 SRPX2
FBLN2 ZNF624 MYO5A FLT3 TAL1 CDKN1A LOC283299 PSAPL1 CRISP2 PARM1 LGALS2 RNF186 SULT6B1 TRIM43 PACSIN1 NUPR1 UPB1 FBN3 TMPRSS7 HSFX1 HEPH SRL MYEF2 SLURP1 HAO2
ARMC2 CXCL1 SNORD1A SCARNA11 VSTM1 SYN3 MEP1A OR2A2 FRZB LOC100289230 WFDC13 KCNK9 MLANA SEMG1 FAM184A SNORA30 PLIN4 MTCP1 OR1Q1 FPGT-TNNI3K NEURL3 HPGD TBX5 CYP1A1 NID1
POM121L8P POLN RGN ITGA10 TNFRSF17 CIMAP1C CRISP3 LPL XKRX RPL27A TRIL RAB3C SYCN CLDN14 RGS9BP PDE2A CACNA1E STK33 PEG10 ENTPD8 TAGLN PSCA ZNF540 LINGO1 DUSP29
SMPD3 ANKRD1 SOX2 CIITA CARNS1 SERPINB7 CSTA IGFBP7 CCDC62 MKX IBSP LGALS17A ARR3 DOCK4 KRTAP19-4 REEP2 OR56A1 ODAM CLECL1 WNT11 RNASE2CP SRPX CGA SNORD117 FGD3
MYLK KRT16P2 SPATA4 ZNF517 TLR10 TSPAN7 TM4SF4 ICOSLG FMO6P LYPD1 SYT7 KHDRBS2 SLC2A14 CNKSR2 CA7 CDHR2 POM121L10P SIRPD IL12A DHRS9 P2RX6P NEB SCN7A SERPINB3 RPL31P11
KIF2B SNORA2B DPP6 WIF1 SLC7A11 GCGR DMP1 ARHGAP20 FGF9 OCM2 SLC2A4 IL4I1 TMEM130 GPR183 STARD6 S100A9 NLRP5 C8A CLLU1 PDE5A SNAR-C3 CHRNA1 CD300LD WNT5B PCGF2
C3 REG3G FAM43A APBA2 ITLN2 GDPD4 FAM138E SCGB1D4 NTSR1 ACKR5 TGM7 CALHM3 FAM171B CCR1 IGDCC4 NTRK2 LYVE1 CCL17 SLC5A11 EPHA8 PCDHB9 TCN2 ALPL CYP4X1 CHRNA6

Perturbed factor: SNAI2 (DataSet_03_306)
